CPC002 HA1E 24H-fenbendazole-10.0
Homo sapiens, Enrichr library LINCS L1000 Chem Pert

Set type: genes differentially expressed after treatment with a drug or compound
Resource: https://clue.io/

Up-regulated or higher (173):
ABCA6, ABCB6, ACAA2, ACD, ADAM12, ADAMTS7, AHCYL2, ALG12, APOE, ASPN, ATP1B1, BCL7C, BRD3OS, CA4, CALU, CALY, CAPG, CAST, CBX3, CCND2, CD164, CDC40, CEP76, CHAC1, CMAS,
CPD, CTNNAL1, CTSL, CXCL2, CXCR5, CYP2E1, DNMT1, DTNB, DYNLT3, EDA2R, EI24, ENDOU, EPHX2, ETS1, FAM174C, FAM182B, FASTKD5, FZR1, GFUS, HACL2, HDAC6, HIC2, HMGA2, HSPA13, HSPG2,
HTR3A, HTR5A, IDS, IER3, IFNAR1, IGHM, IGHMBP2, IL16, IMPG1, INO80B, IPO7, IPPK, ITGA2B, ITGA7, ITGB1BP1, IVD, JPT2, KAT7, KAT8, KCNA2, KCNJ13, KCNJ14, KCNJ5, KDM4A, KHDRBS3,
KIF22, KLHL27, KLHL9, KRT4, LAMP2, LCN2, LHX1, LIMCH1, LPAL2, MAB21L1, MACF1, MAGI1, MAPKBP1, MAPRE3, MAU2, MLEC, MOG, MPP3, MPZL1, MYCBP, MYCBP2, NASP, NFATC3, NPAS2, NPEPL1,
NPRL3, NQO2, NR0B1, NR0B2, NRF1, NRXN2, NT5C, NUDT9, OAS1, ODR4, OSBPL7, P2RY13, P4HA2, PAFAH1B1, PAX4, PCBD1, PDE4DIP, PHKA1, PKLR, PLCE1, POU4F2, PRAMEF11, PRAMEF12, PRKX, PRLH,
PRPF18, PRPF4, PRX, PSG3, PSMB5, PSMD10, RAD50, RASGRP2, RBKS, REEP4, RNF167, RPA1, RPL18, RREB1, SEC63, SFRP1, SIGLEC8, SNX11, SOS2, SOX11, SPICE1, ST8SIA2, ST8SIA3, SYNRG, TADA3,
TAF1A, TAF6, TAPBPL, TBC1D1, TCF12, TIMM8A, TIMP3, TJAP1, TLE4, TOMM34, TXNRD1, UBR7, WASHC3, WASHC4, WNT7A, WSB1, WSB2, YIPF1, YME1L1, YRDC, ZNF362, ZNF493, ZXDB

Down-regulated or lower (85):
- ABHD5 (abhydrolase domain containing 5, lysophosphatidic acid acyltransferase)
- ACRV1 (acrosomal vesicle protein 1)
- ADCY2 (adenylate cyclase 2)
- AGAP2 (ArfGAP with GTPase domain, ankyrin repeat and PH domain 2)
- AKT1 (AKT serine/threonine kinase 1)
- AP1M2 (adaptor related protein complex 1 subunit mu 2)
- APC2 (APC regulator of Wnt signaling pathway 2)
- ARHGAP25 (Rho GTPase activating protein 25)
- ARHGAP35 (Rho GTPase activating protein 35)
- ARID5B (AT-rich interaction domain 5B)
- ARTN (artemin)
- ATF4 (activating transcription factor 4)
- ATXN7L1 (ataxin 7 like 1)
- BABAM2 (BRISC and BRCA1 A complex member 2)
- BBX (BBX high mobility group box domain containing)
- BNC2 (basonuclin zinc finger protein 2)
- BTC (betacellulin)
- C14orf93 (chromosome 14 open reading frame 93)
- C6orf62 (chromosome 6 open reading frame 62)
- CALR (calreticulin)
- CCDC59 (coiled-coil domain containing 59)
- CCDC92 (coiled-coil domain containing 92)
- CCL18 (C-C motif chemokine ligand 18)
- CCNC (cyclin C)
- CEACAM5 (CEA cell adhesion molecule 5)
- CEP135 (centrosomal protein 135)
- CGREF1 (cell growth regulator with EF-hand domain 1)
- CLDN7 (claudin 7)
- CLEC16A (C-type lectin domain containing 16A)
- CNOT8 (CCR4-NOT transcription complex subunit 8)
- COL8A1 (collagen type VIII alpha 1 chain)
- COLEC11 (collectin subfamily member 11)
- COQ8A (coenzyme Q8A)
- CPS1 (carbamoyl-phosphate synthase 1)
- CPS1-IT1 (CPS1 intronic transcript 1)
- CXCR3 (C-X-C motif chemokine receptor 3)
- DENR (density regulated re-initiation and release factor)
- DEXI (Dexi homolog)
- DFFB (DNA fragmentation factor subunit beta)
- DHRS2 (dehydrogenase/reductase 2)
- DNAH3 (dynein axonemal heavy chain 3)
- DPYD (dihydropyrimidine dehydrogenase)
- DR1 (down-regulator of transcription 1)
- DSCR4 (Down syndrome critical region 4)
- DSG2 (desmoglein 2)
- EHD1 (EH domain containing 1)
- EPB41L1 (erythrocyte membrane protein band 4.1 like 1)
- EPRS1 (glutamyl-prolyl-tRNA synthetase 1)
- EPS8L2 (EPS8 signaling adaptor L2)
- ERG (ETS transcription factor ERG)
- ESRRA (estrogen related receptor alpha)
- ETV6 (ETS variant transcription factor 6)
- FNDC4 (fibronectin type III domain containing 4)
- FSTL3 (follistatin like 3)
- GAPDH (glyceraldehyde-3-phosphate dehydrogenase)
- GGA2 (golgi associated, gamma adaptin ear containing, ARF binding protein 2)
- GNB5 (G protein subunit beta 5)
- GUCY1A2 (guanylate cyclase 1 soluble subunit alpha 2)
- HCG4 (HLA complex group 4)
- HCG4B (HLA complex group 4B)
- HEATR1 (HEAT repeat containing 1)
- HEBP1 (heme binding protein 1)
- HHEX (hematopoietically expressed homeobox)
- HLF (HLF transcription factor, PAR bZIP family member)
- KDELR2 (KDEL endoplasmic reticulum protein retention receptor 2)
- KIFBP (kinesin family binding protein)
- LOXL3 (lysyl oxidase like 3)
- LST1 (leukocyte specific transcript 1)
- LYRM1 (LYR motif containing 1)
- NAXD (NAD(P)HX dehydratase)
- NMT1 (N-myristoyltransferase 1)
- NOTCH1 (notch receptor 1)
- PPP1R17 (protein phosphatase 1 regulatory subunit 17)
- PRB1 (proline rich protein BstNI subfamily 1)
- PRKACA (protein kinase cAMP-activated catalytic subunit alpha)
- PTGS1 (prostaglandin-endoperoxide synthase 1)
- PTPRC (protein tyrosine phosphatase receptor type C)
- PUM2 (pumilio RNA binding family member 2)
- PVRIG (PVR related immunoglobulin domain containing)
- REX1BD (required for excision 1-B domain containing)
- SATB1 (SATB homeobox 1)
- ST3GAL5 (ST3 beta-galactoside alpha-2,3-sialyltransferase 5)
- STK10 (serine/threonine kinase 10)
- TMED10 (transmembrane p24 trafficking protein 10)
- TRAM1 (translocation associated membrane protein 1)
